Set: CPC006 SKLU1 6H-16-hydroxytriptolide-0.08
Species: Homo sapiens
Database: Enrichr library LINCS L1000 Chem Pert
Set type: genes differentially expressed after treatment with a drug or compound
Resource: https://clue.io/

Up-regulated or higher (96):
- MEIS3P1 (Meis homeobox 3 pseudogene 1)
- ALPK1 (alpha kinase 1)
- DLEC1 (DLEC1 cilia and flagella associated protein)
- CD7 (CD7 molecule)
- ADCY9 (adenylate cyclase 9)
- EPS15 (epidermal growth factor receptor pathway substrate 15)
- IFT81 (intraflagellar transport 81)
- MFNG (MFNG O-fucosylpeptide 3-beta-N-acetylglucosaminyltransferase)
- ALOX5AP (arachidonate 5-lipoxygenase activating protein)
- XK (X-linked Kx blood group antigen, Kell and VPS13A binding protein)
- CMAS (cytidine monophosphate N-acetylneuraminic acid synthetase)
- JMJD6 (jumonji domain containing 6, arginine demethylase and lysine hydroxylase)
- H2AZ1 (H2A.Z variant histone 1)
- MAP2K2 (mitogen-activated protein kinase kinase 2)
- PHC1 (polyhomeotic homolog 1)
- ECEL1 (endothelin converting enzyme like 1)
- KLK13 (kallikrein related peptidase 13)
- PRUNE1 (prune exopolyphosphatase 1)
- NRP1 (neuropilin 1)
- AOX1 (aldehyde oxidase 1)
- EID1 (EP300 interacting inhibitor of differentiation 1)
- IGHM (immunoglobulin heavy constant mu)
- PRDM16 (PR/SET domain 16)
- DTNB (dystrobrevin beta)
- PTGDR (prostaglandin D2 receptor)
- ARIH1 (ariadne RBR E3 ubiquitin protein ligase 1)
- PTMA (prothymosin alpha)
- KCND3 (potassium voltage-gated channel subfamily D member 3)
- TOX4 (TOX high mobility group box family member 4)
- APAF1 (apoptotic peptidase activating factor 1)
- SYNRG (synergin gamma)
- LIG3 (DNA ligase 3)
- IL12A (interleukin 12A)
- TLE4 (TLE family member 4, transcriptional corepressor)
- NPTN (neuroplastin)
- NPAS1 (neuronal PAS domain protein 1)
- CDKL3 (cyclin dependent kinase like 3)
- ACOX1 (acyl-CoA oxidase 1)
- IER3IP1 (immediate early response 3 interacting protein 1)
- ADCK2 (aarF domain containing kinase 2)
- KIF22 (kinesin family member 22)
- KLHL20 (kelch like family member 20)
- QKI (QKI, KH domain containing RNA binding)
- ZNF362 (zinc finger protein 362)
- PYY (peptide YY)
- CDK10 (cyclin dependent kinase 10)
- MT1G (metallothionein 1G)
- WFDC8 (WAP four-disulfide core domain 8)
- ARHGAP19 (Rho GTPase activating protein 19)
- ABCD3 (ATP binding cassette subfamily D member 3)
- E2F5 (E2F transcription factor 5)
- MLEC (malectin)
- SIGLEC8 (sialic acid binding Ig like lectin 8)
- PKLR (pyruvate kinase L/R)
- HUNK (hormonally up-regulated Neu-associated kinase)
- INF2 (inverted formin 2)
- LHCGR (luteinizing hormone/choriogonadotropin receptor)
- KIF18B (kinesin family member 18B)
- TM4SF1 (transmembrane 4 L six family member 1)
- GINS3 (GINS complex subunit 3)
- MARS1 (methionyl-tRNA synthetase 1)
- NCR3 (natural cytotoxicity triggering receptor 3)
- TCF3 (transcription factor 3)
- TADA3 (transcriptional adaptor 3)
- AFF1 (ALF transcription elongation factor 1)
- NRIP3 (nuclear receptor interacting protein 3)
- TGM2 (transglutaminase 2)
- AARS1 (alanyl-tRNA synthetase 1)
- APOA1 (apolipoprotein A1)
- TCF12 (transcription factor 12)
- SPICE1 (spindle and centriole associated protein 1)
- PRKCI (protein kinase C iota)
- DNASE1L2 (deoxyribonuclease 1 like 2)
- NOX1 (NADPH oxidase 1)
- KRIT1 (KRIT1 ankyrin repeat containing)
- BRD3OS (BRD3 opposite strand)
- SMYD3 (SET and MYND domain containing 3)
- KRT13 (keratin 13)
- NARS1 (asparaginyl-tRNA synthetase 1)
- NBR1 (NBR1 autophagy cargo receptor)
- PPFIBP2 (PPFIB scaffold protein 2)
- NR4A3 (nuclear receptor subfamily 4 group A member 3)
- MTMR7 (myotubularin related protein 7)
- KCNQ2 (potassium voltage-gated channel subfamily Q member 2)
- BDH2 (3-hydroxybutyrate dehydrogenase 2)
- DYRK1B (dual specificity tyrosine phosphorylation regulated kinase 1B)
- HNRNPA3 (heterogeneous nuclear ribonucleoprotein A3)
- TAF4 (TATA-box binding protein associated factor 4)
- HUS1 (HUS1 checkpoint clamp component)
- STK10 (serine/threonine kinase 10)
- AKAP13 (A-kinase anchoring protein 13)
- NR3C1 (nuclear receptor subfamily 3 group C member 1)
- PVT1 (Pvt1 oncogene)
- NPAS2 (neuronal PAS domain protein 2)
- ITGB4 (integrin subunit beta 4)
- TRAM2 (translocation associated membrane protein 2)

Down-regulated or lower (112):
DENND3, CCDC59, PTK2B, CORO1A, PHKB, GLP2R, REX1BD, KHDC4, AP1M2, DHRS9, EIF5, ARL4D, MTERF3, HOMER2, ANKRD36BP2, ZNF783, ATP2C1, CCR9, GET1, BAP1, ACAP1, FNBP1, CNTLN, CDKN2A, SMNDC1,
ABCF1, EGFR, ALDH1B1, STMN1, NNT, ALPK3, APBB2, CLN8, FBXL12, SH3BP5, CEP83, GABRR2, MOK, LDLRAD4, EIF4E2, BSPRY, GULP1, SFN, ETS2, ATXN7L1, RFX5, KLHL21, AMDHD2, STK25, ASMT,
CENPC, H4C4, CHD7, FAM149B1, ACAN, ANGPTL2, MUC1, PYGL, KIF14, FDFT1, CHIC2, ASIC2, ADH5, DAXX, CASP3, ANKRD55, FOXO1, YJU2, MIF, HCN2, TWF2, JPT2, AICDA, EIF3M, C11orf71,
MBOAT7, ARHGAP35, CYLD, PLSCR3, HSD17B11, PRCP, ZNF586, HLA-DOA, OSGIN1, OXCT1, CLDN7, KAT6A, ASB1, EXOC3, CD86, PLA2G15, RUVBL1, AURKA, PPIL2, AQP1, SPR, ARPC2, STAT5B, COL9A2, RAC2,
CCN2, HNRNPH2, ANXA11, EML3, CA5BP1, CASP6, RHOV, DERA, LPGAT1, CAMK1G, HRK, CHI3L1
